Expression In VUB01 Vs VUB03 hESCs GSE7179
Mus musculus, Enrichr library HDSigDB Mouse 2021

Study: GSE7179
Set type: gene signatures collected for Huntington's disease research
Resource: https://www.hdinhd.org/

Genes (266):
Abcb6, Acaa2, Aldh7a1, Aldh9a1, Ammecr1, Ankef1, Ankle1, Ano6, Apoo, Apool, Arg2, Arl2bp, Armcx6, Aste1, Atp11c, Atp6v1e2, Bcap31, Bclaf3, Bicd2, C1galt1c1, Calca, Cchcr1, Ccnq, Cdk16, Cgnl1,
Chchd2, Chic1, Chrdl1, Churc1, Clcn4, Clk4, Cmc4, Coa7, Cpne3, Cr1l, Ctps2, Ctsb, Cyld, Dcaf12l1, Dcaf12l2, Ddb2, Ddx17, Ddx3x, Ddx3y, Dhrs7b, Dhx9, Dlg3, Dnajc15, Dnajc21, Dpf2,
Dync1li2, Ecrg4, Eif1ax, Eif5a, Elf4, Ell2, Enah, Eola1, Ercc6l, Esd, Fam117b, Fam199x, Fam3a, Fam50a, Fancd2, Fbxo5, Fem1a, Fhl1, Fkbp1a, Foxn3, Fundc2, Gdf11, Gdi1, Gemin8, Gga2,
Gla, Gpm6b, Gpn2, Grb10, Gspt2, Gstt1, Guf1, Hsd17b10, Iah1, Idh3g, Ids, Igsf1, Itgb1bp1, Jade3, Kdm5c, Kdm5d, Kdm6a, Klf7, Klhdc10, Klhdc7a, Klhl34, Kti12, Lage3, Lamp2, Lamp3,
Lins1, Lrat, Magt1, Maneal, Map9, Marchf8, Mbd3, Mcts1, Mecp2, Med14, Meg3, Megf8, Mettl21a, Mia2, Mid2, Mmgt1, Morf4l2, Mospd1, Mospd2, Mrps10, Mtcp1, Mtm1, Mtmr1, Nanp, Nap1l3,
Nap1l5, Narf, Nbdy, Ndufb11b, Nexn, Nfatc2ip, Nhs, Nipa1, Nkap, Nlrp2, Npffr2, Nqo2, Nrg3, Ntpcr, Ocrl, Ofd1, Ogt, Olfml3, Patj, Pcdhb2, Pcsk5, Pcsk9, Pdcd6, Pdha1, Pdha2,
Pdk3, Pdp1, Pdss2, Pdzd11, Peg3, Pex6, Phf6, Phka2, Phospho2, Phykpl, Pin4, Pir, Pkib, Ppp1cb, Ppp1r15a, Prdx4, Prickle1, Prkx, Prr14l, Psmd10, Psmd5, Psph, Ptchd1, Pter, Ptprn,
Ptprn2, Pxmp4, Qdpr, Rab39b, Rae1, Rap2c, Raph1, Rasef, Rbm25, Rbmx2, Rdh13, Ret, Rgmb, Rhod, Rln1, Rnf128, Rp2, Rpl10-ps3, Rpl10l, Rpl36a, Rpl36al, Rps4x, Rps6ka3, Rragc, Rrp7a,
Rtl8a, Sat1, Scml2, Sec23b, Serinc3, Setd3, Sh3kbp1, Shank2, Slc10a3, Slc16a2, Slc1a6, Slc2a3, Slc35a2, Slc36a1, Slc39a4, Smim3, Sohlh2, Sry, Ssr4, Ssx2ip, Stag2, Steap2, Tab3, Tceal1, Tceal9,
Tfe3, Thnsl1, Thoc2l, Tln1, Tmem151b, Tmem164, Tmem245, Tmtc1, Tob1, Trappc3, Trim45, Trim9, Tsc22d2, Ttc32, Tyw5, Ube2a, Ube2q1, Ubl4a, Upf3b, Usp11, Usp31, Usp36, Usp9x, Usp9y, Uty,
Vamp7, Vbp1, Wars2, Wdr90, Xiap, Xk, Ybey, Yipf6, Zdhhc9, Zfx, Zfyve21, Zgrf1, Zmat1, Zmynd8, Zp3, Zxdb
